Organism: Homo sapiens
Source: Harmonizome dataset CMAP Signatures of Differentially Expressed Genes for Small Molecules
Set type: small molecule perturbation
Association: gene-small molecule associations by differential expression of gene following small molecule perturbation
Measurement: gene expression by microarray

Increased expression (99):
- FKBP10 (FKBP prolyl isomerase 10)
- FOS (Fos proto-oncogene, AP-1 transcription factor subunit)
- IRS2 (insulin receptor substrate 2)
- IL21R (interleukin 21 receptor)
- H4C4 (H4 clustered histone 4)
- MT1F (metallothionein 1F)
- ATF3 (activating transcription factor 3)
- ISG20 (interferon stimulated exonuclease gene 20)
- SAT1 (spermidine/spermine N1-acetyltransferase 1)
- DDIT3 (DNA damage inducible transcript 3)
- IFIT1 (interferon induced protein with tetratricopeptide repeats 1)
- FOSB (FosB proto-oncogene, AP-1 transcription factor subunit)
- PCDHB13 (protocadherin beta 13)
- MT1E (metallothionein 1E)
- BTG1 (BTG anti-proliferation factor 1)
- MT1HL1 (metallothionein 1H like 1)
- DDIT4 (DNA damage inducible transcript 4)
- FRMD4B (FERM domain containing 4B)
- HSPA6 (heat shock protein family A (Hsp70) member 6)
- MT1X (metallothionein 1X)
- TNFRSF21 (TNF receptor superfamily member 21)
- MT1G (metallothionein 1G)
- EML2 (EMAP like 2)
- UROD (uroporphyrinogen decarboxylase)
- HERPUD1 (homocysteine inducible ER protein with ubiquitin like domain 1)
- TENT5C (terminal nucleotidyltransferase 5C)
- VEGFA (vascular endothelial growth factor A)
- HMOX1 (heme oxygenase 1)
- H4C8 (H4 clustered histone 8)
- RELB (RELB proto-oncogene, NF-kB subunit)
- NR1H4 (nuclear receptor subfamily 1 group H member 4)
- PPP2R3A (protein phosphatase 2 regulatory subunit B''alpha)
- DST (dystonin)
- HSPA13 (heat shock protein family A (Hsp70) member 13)
- SPSB3 (splA/ryanodine receptor domain and SOCS box containing 3)
- NR4A3 (nuclear receptor subfamily 4 group A member 3)
- CXCR4 (C-X-C motif chemokine receptor 4)
- S100A8 (S100 calcium binding protein A8)
- PMAIP1 (phorbol-12-myristate-13-acetate-induced protein 1)
- PYY (peptide YY)
- DUSP4 (dual specificity phosphatase 4)
- CD55 (CD55 molecule (Cromer blood group))
- KLHL24 (kelch like family member 24)
- SLCO4C1 (solute carrier organic anion transporter family member 4C1)
- RCAN1 (regulator of calcineurin 1)
- GADD45A (growth arrest and DNA damage inducible alpha)
- MT2A (metallothionein 2A)
- ZNF10 (zinc finger protein 10)
- H3C2 (H3 clustered histone 2)
- GRIP2 (glutamate receptor interacting protein 2)
- H2AJ (H2A.J histone)
- GSAP (gamma-secretase activating protein)
- IGHA1 (immunoglobulin heavy constant alpha 1)
- DNAJB9 (DnaJ heat shock protein family (Hsp40) member B9)
- DUSP1 (dual specificity phosphatase 1)
- TEX14 (testis expressed 14, intercellular bridge forming factor)
- MAFF (MAF bZIP transcription factor F)
- EFNA1 (ephrin A1)
- SOX9 (SRY-box transcription factor 9)
- TGIF1 (TGFB induced factor homeobox 1)
- MT1H (metallothionein 1H)
- HBEGF (heparin binding EGF like growth factor)
- CYP1A1 (cytochrome P450 family 1 subfamily A member 1)
- RHBG (Rh family B glycoprotein)
- BCL6 (BCL6 transcription repressor)
- OAS2 (2'-5'-oligoadenylate synthetase 2)
- DUSP10 (dual specificity phosphatase 10)
- CRTC1 (CREB regulated transcription coactivator 1)
- MZF1 (myeloid zinc finger 1)
- CEMIP (cell migration inducing hyaluronidase 1)
- JUN (Jun proto-oncogene, AP-1 transcription factor subunit)
- KLF6 (KLF transcription factor 6)
- NUPR1 (nuclear protein 1, transcriptional regulator)
- PTPRO (protein tyrosine phosphatase receptor type O)
- SLC30A1 (solute carrier family 30 member 1)
- INHBE (inhibin subunit beta E)
- NR4A1 (nuclear receptor subfamily 4 group A member 1)
- EGR1 (early growth response 1)
- WHRN (whirlin)
- PPP1R15A (protein phosphatase 1 regulatory subunit 15A)
- TNFAIP3 (TNF alpha induced protein 3)
- DUSP6 (dual specificity phosphatase 6)
- ETV5 (ETS variant transcription factor 5)
- IER2 (immediate early response 2)
- NR4A2 (nuclear receptor subfamily 4 group A member 2)
- ZBTB22 (zinc finger and BTB domain containing 22)
- KLF2 (KLF transcription factor 2)
- CGA (glycoprotein hormones, alpha polypeptide)
- INSIG1 (insulin induced gene 1)
- IFI6 (interferon alpha inducible protein 6)
- PIP5K1A (phosphatidylinositol-4-phosphate 5-kinase type 1 alpha)
- TNFRSF10B (TNF receptor superfamily member 10b)
- PHLDA1 (pleckstrin homology like domain family A member 1)
- CCNG2 (cyclin G2)
- KLF10 (KLF transcription factor 10)
- CD82 (CD82 molecule)
- SLC7A11 (solute carrier family 7 member 11)
- GEM (GTP binding protein overexpressed in skeletal muscle)
- PDE4DIP (phosphodiesterase 4D interacting protein)

Decreased expression (98):
- ZNF74 (zinc finger protein 74)
- ACAD8 (acyl-CoA dehydrogenase family member 8)
- SYTL2 (synaptotagmin like 2)
- RAB4B (RAB4B, member RAS oncogene family)
- LHX6 (LIM homeobox 6)
- LDAF1 (lipid droplet assembly factor 1)
- BCL11B (BCL11 transcription factor B)
- GTF2F2 (general transcription factor IIF subunit 2)
- PCYT2 (phosphate cytidylyltransferase 2, ethanolamine)
- PRR15L (proline rich 15 like)
- COMMD9 (COMM domain containing 9)
- RIBC2 (RIB43A domain with coiled-coils 2)
- ECHDC3 (enoyl-CoA hydratase domain containing 3)
- USP27X (ubiquitin specific peptidase 27 X-linked)
- ITPKB (inositol-trisphosphate 3-kinase B)
- DET1 (DET1 partner of COP1 E3 ubiquitin ligase)
- TMEM183A (transmembrane protein 183A)
- CBR4 (carbonyl reductase 4)
- POLR2J2 (RNA polymerase II subunit J2)
- TDP1 (tyrosyl-DNA phosphodiesterase 1)
- TMEM168 (transmembrane protein 168)
- ZC3H3 (zinc finger CCCH-type containing 3)
- ASB9 (ankyrin repeat and SOCS box containing 9)
- FAAP100 (FA core complex associated protein 100)
- CCDC85C (coiled-coil domain containing 85C)
- KIFAP3 (kinesin associated protein 3)
- SMU1 (SMU1 DNA replication regulator and spliceosomal factor)
- CISH (cytokine inducible SH2 containing protein)
- LYRM9 (LYR motif containing 9)
- BSPRY (B-box and SPRY domain containing)
- FGGY (FGGY carbohydrate kinase domain containing)
- B3GNT1
- IL17RA (interleukin 17 receptor A)
- MON1B (MON1 vesicular trafficking associated B)
- HMGB3P1 (high mobility group box 3 pseudogene 1)
- SMYD5 (SMYD family member 5)
- BAHD1 (bromo adjacent homology domain containing 1)
- RNF126P1 (ring finger protein 126 pseudogene 1)
- MBTD1 (mbt domain containing 1)
- CACNG4 (calcium voltage-gated channel auxiliary subunit gamma 4)
- ACTR8 (actin related protein 8)
- PRRG2 (proline rich and Gla domain 2)
- ZNF675 (zinc finger protein 675)
- AP3B1 (adaptor related protein complex 3 subunit beta 1)
- MGC12488
- DSCAM (DS cell adhesion molecule)
- FASTKD5 (FASTK mitochondrial RNA regulator 5)
- GUSBP3 (GUSB pseudogene 3)
- ASAP1-IT1 (ASAP1 intronic transcript 1)
- COG7 (component of oligomeric golgi complex 7)
- FBXO31 (F-box protein 31)
- TEDC2 (tubulin epsilon and delta complex 2)
- PIP5K1C (phosphatidylinositol-4-phosphate 5-kinase type 1 gamma)
- ITGA5 (integrin subunit alpha 5)
- DYNC2H1 (dynein cytoplasmic 2 heavy chain 1)
- PLEKHO1 (pleckstrin homology domain containing O1)
- TMEM230 (transmembrane protein 230)
- LIN7B (lin-7 cell polarity scaffold B)
- TIMM17B (translocase of inner mitochondrial membrane 17B)
- SUZ12P1 (SUZ12 pseudogene 1)
- HSD17B8 (hydroxysteroid 17-beta dehydrogenase 8)
- MRPL28 (mitochondrial ribosomal protein L28)
- TRPV1 (transient receptor potential cation channel subfamily V member 1)
- ELP3 (elongator acetyltransferase complex subunit 3)
- ABHD18 (abhydrolase domain containing 18)
- ADTRP (androgen dependent TFPI regulating protein)
- GABRB2 (gamma-aminobutyric acid type A receptor subunit beta2)
- CPAP (centrosome assembly and centriole elongation protein)
- DHRS7B (dehydrogenase/reductase 7B)
- METTL8 (methyltransferase 8, tRNA N3-cytidine)
- RPL39L (ribosomal protein L39 like)
- TPST2 (tyrosylprotein sulfotransferase 2)
- NPIPB15 (nuclear pore complex interacting protein family member B15)
- ATP8B2 (ATPase phospholipid transporting 8B2)
- SCAI (suppressor of cancer cell invasion)
- IL10RB (interleukin 10 receptor subunit beta)
- PGP (phosphoglycolate phosphatase)
- SRPX (sushi repeat containing protein X-linked)
- PTPN9 (protein tyrosine phosphatase non-receptor type 9)
- SLC29A3 (solute carrier family 29 member 3)
- TRAF5 (TNF receptor associated factor 5)
- DFFB (DNA fragmentation factor subunit beta)
- TRABD (TraB domain containing)
- COA7 (cytochrome c oxidase assembly factor 7)
- USP5 (ubiquitin specific peptidase 5)
- HELLS (helicase, lymphoid specific)
- ZNF35 (zinc finger protein 35)
- MRM1 (mitochondrial rRNA methyltransferase 1)
- SLC68A1 (solute carrier family 68 member 1)
- CDK5 (cyclin dependent kinase 5)
- XYLT2 (xylosyltransferase 2)
- LZTR1 (leucine zipper like post translational regulator 1)
- CDK5RAP2 (CDK5 regulatory subunit associated protein 2)
- FLCN (folliculin)
- MCM6 (minichromosome maintenance complex component 6)
- CAPN15 (calpain 15)
- MINDY3 (MINDY lysine 48 deubiquitinase 3)
- CDK20 (cyclin dependent kinase 20)

Gene set: perhexiline-5501
